Organism: Homo sapiens
Source: Harmonizome dataset LINCS L1000 CMAP Signatures of Differentially Expressed Genes for Small Molecules
Set type: small molecule perturbation
Association: gene-small molecule associations by differential expression of gene following small molecule perturbation
Measurement: gene expression by L1000 assay

Increased expression (21):
- 1060P11.3
- APOD (apolipoprotein D)
- CCN2 (cellular communication network factor 2)
- CHI3L1 (chitinase 3 like 1)
- CTSA (cathepsin A)
- DDIT4 (DNA damage inducible transcript 4)
- DHCR7 (7-dehydrocholesterol reductase)
- DUSP4 (dual specificity phosphatase 4)
- EIF1AY (eukaryotic translation initiation factor 1A Y-linked)
- G0S2 (G0/G1 switch 2)
- GPX3 (glutathione peroxidase 3)
- IER3 (immediate early response 3)
- KRT15 (keratin 15)
- PDLIM2 (PDZ and LIM domain 2)
- PLAU (plasminogen activator, urokinase)
- SCD (stearoyl-CoA desaturase)
- SFRP1 (secreted frizzled related protein 1)
- SLC39A14 (solute carrier family 39 member 14)
- SORBS3 (sorbin and SH3 domain containing 3)
- TPP1 (tripeptidyl peptidase 1)
- TXNIP (thioredoxin interacting protein)

Decreased expression (6):
ATF5, FGG, HPGD, HSPB8, LSM14A, RHOBTB3

Gene list: BRD-K53414658_-666_MCF7_6.0_h_10.0_um
